Organism: Mus musculus
Source: Enrichr library SysMyo Muscle Gene Sets
Set type: genes differentially expressed in disease samples or models against controls
Resource: http://sys-myo.rhcloud.com/

Up-regulated or higher (28):
- Jup (junction plakoglobin)
- Elf1 (E74 like ETS transcription factor 1)
- Nemf (nuclear export mediator factor)
- Kdm6b (KDM1 lysine (K)-specific demethylase 6B)
- H3c4 (H3 clustered histone 4)
- Myog (myogenin)
- Cdh5 (cadherin 5)
- Atf5 (activating transcription factor 5)
- Srrm2 (serine/arginine repetitive matrix 2)
- Rab20 (RAB20, member RAS oncogene family)
- Rfx7 (regulatory factor X, 7)
- Atp7a (ATPase, copper transporting, alpha polypeptide)
- Rc3h1 (RING CCCH (C3H) domains 1)
- Smarca4 (SWI/SNF related, matrix associated, actin dependent regulator of chromatin, subfamily a, member 4)
- Ccnl1 (cyclin L1)
- Mroh2b (maestro heat-like repeat family member 2B)
- Tceanc (transcription elongation factor A (SII) N-terminal and central domain containing)
- A930003A15Rik (RIKEN cDNA A930003A15 gene)
- Trps1 (transcriptional repressor GATA binding 1)
- F13a1 (coagulation factor XIII, A1 subunit)
- Fus (fused in sarcoma)
- Dnajb14 (DnaJ heat shock protein family (Hsp40) member B14)
- Kmt2c (lysine (K)-specific methyltransferase 2C)
- Gja3 (gap junction protein, alpha 3)
- Thoc2 (THO complex 2)
- Ino80d (INO80 complex subunit D)
- Thrap3 (thyroid hormone receptor associated protein 3)
- Ptpra (protein tyrosine phosphatase receptor type A)

Gene set: MGS1447 Murine quad mitochond resp chain def v control GSE18119
Study: GSE18119
